# GSE102187 0 V 1 VORINOSTAT HUMAN

Organism: Homo sapiens
Source: Enrichr library RummaGEO DrugPerturbations 2025
Set type: genes differentially expressed after treatment with a drug or compound
Resource: https://rummageo.com/

Up-regulated or higher (396):
CTIF, CENPF, PREPL, RRP12, NGFR, GLCE, STK24, RNFT2, TAF13, HJURP, HARS1, ICE1, ENPP2, ARIH1, OTUD7A, RPGRIP1L, ATAD5, FARP2, GPN3, SLC4A8, BBS1, OGN, CEP104, L2HGDH, PIGA,
PROC, CKAP5, MAP3K9, ASMTL, RRAD, SYNJ1, WDR27, KIF3A, PIMREG, RBFA, NUP58, MCM4, KDELR2, CLSPN, TNFRSF12A, SPAG5, ATP6V0D1, IFT122, CKAP2, SDE2, UBE4A, BCORL1, PTGES3L-AARSD1, GZF1, PTPN11,
NUP98, URB1, PLXNA3, SBNO1, CCNYL1, SEMA6C, LGMN, EVI5L, GVQW3, HYCC2, CPEB4, LYRM7, GPT2, CACNA1S, PRPF40B, ALDH4A1, NUMBL, NUSAP1, OR2B3, TUFT1, SPATA2, INAFM2, HILPDA, MOK, SLC25A4,
CCM2L, SQLE, MATCAP1, EXTL2, KIFC1, TIPIN, WFS1, KIDINS220, STRBP, KDM5B, WDR19, FBXO36, ATP6V0A2, ZNF778, SLC7A5, ZDHHC3, ABAT, UBR4, IMPA2, DENND2C, TEX2, EFNB2, H1-5, NKD2, NXN,
FAHD1, TEDC2, ZNF324B, TRAF4, ELOVL3, FUBP3, KIF4B, CEP72, CDC42EP4, PTGES2, SLC31A1, CDR2L, USB1, GINS4, GRHL1, H1-0, SLC25A47, CXADR, PDXP, UTP6, MTCL1, RHOBTB2, POLK, NOP9, LZTFL1,
GNS, ODAD4, TMEM231, RAB3A, ZSWIM6, MYT1, CYCS, RBBP5, RND1, LRP11, C1QL1, OCEL1, ATP6V0A1, PYCR1, KNSTRN, FOXD2, DDIAS, PEX5, ACAP3, IFT56, SLCO4A1, RNF215, FUT5, CFAP119, CDCA2,
CCDC87, KIF14, KLHL15, B3GALNT2, CPAP, LY6G6C, IQCC, ANKRD42, PPIP5K1, TIGD3, MCOLN1, ARHGAP9, PLA2G12A, CADM4, TAF6, POLR1G, GMNN, PIP5KL1, WDR47, ERRFI1, DNAJC10, DYNLL2, SLC35D4, XPR1, DNAJB5,
TBC1D16, COASY, PSRC1, PPP2R5B, TULP3, CYP2R1, PXK, ITSN1, HSD17B12, NXPH4, GFOD1, TUBB4A, DNHD1, ARHGEF10, NLN, BBS12, ATG2A, BSN, VDR, PUS1, RTN2, FSD1, POLR2D, TAF8, CKS2,
PFKFB4, PKP4, APLP1, SESN2, RNF121, KIF11, FZD5, PLEKHB2, PRKAR2B, UNC13B, TYW1B, LMLN, CEP131, NOM1, SERAC1, TOR1AIP2, RNF114, TMEM67, ZFP41, ATP6V1D, EGR4, ATP6V0C, PNPT1, HOXA13, RAB40B,
ZNF791, UBR3, GALE, PABPC1L, GNPTG, ENKD1, GGCX, KDM1B, GPC2, C1QL4, ABCG4, MECR, LIN52, TMEM120B, IFT54, TIMM50, YBX2, MCAM, GET1, EGFL7, EPB41L4B, DUSP9, RAB36, SAR1B, FBH1,
TOP2A, CDH15, FAM53C, RALGAPA2, PPFIA1, FNDC4, BMS1, STK32C, SLC35E1, FIGNL1, ARL6, N4BP3, C4orf46, TEX19, TPPP, RFX2, ASPN, CCSAP, DPM1, CBX2, PER1, SEMA3F, PRADC1, NFYA, RAB26,
BRI3BP, C21orf58, C19orf47, FRMD6, CLTCL1, RAD9A, ZNRF3, H3-7, ZBED4, LRATD1, OCA2, SMIM8, ERI1, SYCE2, NR6A1, TPX2, BRD3OS, GTF3C4, TSSK2, FER1L6, PSMD1, CYB5D1, TSFM, HROB, VSIG2,
PLA2G15, IQCE, NEMP1, PEAK1, RPAP3, PEDS1, CHUK, MPV17, AGRN, NKD1, SRGAP2, DIXDC1, GEMIN5, HIF1AN, METAP1, ZNF771, EFNB3, PHKG2, CCNE1, GCDH, DOK4, ROGDI, MEX3D, UBN1, ALDH6A1,
ZSCAN21, ARL6IP6, ZNF557, SUV39H2, EIF5B, DYRK3, C1orf198, MPZL1, CGN, NCAPD3, GINS1, GGH, TMEM255B, EDRF1, NR4A1, SIRAL1, EZH2, DRC10, TSPAN9, ZCCHC14, MORN2, MED19, SLC29A1, H2AC12, HSDL1,
CDON, ABCB9, ZFHX2, RUNDC3A, CHTF18, SAPCD2, GPR35, CDC6, DNAI7, FANCA, CYP39A1, RGS9BP, KPNA2, MORN1, AP3M2, PFKFB2, TBC1D8, GCAT, USP37, HINFP, SOCS4, USP49, ANKRD9, C1orf52, PFAS,
DTL, DOCK4, ABCB6, CCNF, TTC21A, E2F1, ARMC9, ESPL1, SPECC1, DNM1, CENPU, MED20, HLTF, POLA1, DYNC2H1, KNTC1, STH, H3C7, POU4F1, FBN3, KHK

Down-regulated or lower (659):
ABCC4, ABLIM1, ACCS, ACSL6, ACSS1, ACTR3, ACVR1, ADA2, ADD3, ADGRE5, ADNP, ADSS2, AGO2, AGO4, ALG8, AMMECR1, AMPD3, ANGEL2, ANK1, ANK3, ANKH, ANKRD44, ANTXR2, ANXA1, ANXA11,
ANXA4, APOL3, APOL6, APPBP2, AQP3, ARB2A, ARFGEF1, ARHGAP15, ARHGAP21, ARHGAP25, ARHGAP27, ARHGAP30, ARHGAP9, ARHGEF11, ARHGEF18, ARHGEF2, ARHGEF6, ARID1A, ARID1B, ARID4B, ARL4C, ARRB1, ASB1, ASH1L, ATAD2B,
ATM, ATOSA, ATP11C, ATRX, ATXN7, ATXN7L1, AVEN, AVPR2, BAZ1A, BBX, BCL11B, BCLAF1, BDH1, BICRAL, BID, BIN2, BIRC6, BPTF, BRAF, BTBD9, BTLA, BTN3A2, BTN3A3, C1RL, C5orf58,
CAMK2D, CAMK4, CAPN2, CARD16, CARD8, CASD1, CASP4, CASP6, CASP8, CBFB, CC2D1B, CCAR1, CCDC117, CCDC69, CCDC93, CCM2, CCND2, CCNDBP1, CCSER1, CD226, CD247, CD28, CD3D, CD40LG, CD44,
CD47, CD53, CD6, CD84, CD96, CDC25B, CDK13, CDK5RAP2, CDKN1B, CDS2, CDYL2, CELF2, CEP120, CFAP97, CFLAR, CHD3, CHTOP, CLEC2D, CLK4, CLN3, CLPX, CMPK1, CNOT6, CNOT6L, CNST,
CNTRL, COMT, CPEB2, CPLANE1, CPT2, CRACR2A, CREBBP, CRTAP, CRYBG1, CSDE1, CTPS2, CTSO, CUL1, CUL4B, CYREN, CYTIP, DAPP1, DBNL, DCAF8, DCUN1D1, DDHD2, DDX17, DDX6, DDX60, DDX60L,
DECR1, DEF6, DENND11, DENND1B, DENND2D, DENND4C, DGKA, DGLUCY, DHRS3, DHRSX, DIAPH2, DICER1, DMTF1, DNAJC7, DNMT3A, DOCK10, DOCK11, DOCK2, DOCK8, DORIP1, DPEP2, DSCAM, DSTYK, DYRK1A, E2F3,
ECPAS, EDEM1, EIF4G2, EIF5, ELF2, ELOF1, ELP6, ENTHD1, EOGT, EP300, EPC1, EPC2, EPHX1, ERAP1, ERCC5, ERCC6L2, ERO1A, ETS1, ETV6, EVI2A, EVL, FAM111A, FAM169A, FAM78A, FASN,
FBXL17, FBXO11, FGD3, FLII, FMNL1, FNBP4, FNDC3A, FNTA, FOXO1, FOXP1, FYB1, FYCO1, GABPB2, GATAD1, GBE1, GBP4, GCNT4, GIMAP1, GIMAP2, GIMAP4, GIMAP6, GIMAP7, GIMAP8, GLYCTK, GNAQ,
GOSR1, GPD2, GPR132, GPR171, GPR174, GPR18, GPR183, GRAP2, GSAP, GTF2IRD2B, GTF3C3, GTF3C6, HACD4, HCFC1, HDDC2, HECA, HECTD1, HERC3, HERC4, HEXA, HGSNAT, HIPK2, HIVEP2, HMBOX1, HNRNPD,
HNRNPU, HPS4, HS3ST3B1, HTATIP2, IBTK, ICOS, IDE, IFI16, IKBKB, IKBKE, IKZF1, IL16, IL21R, IL24, IL27RA, IL6R, IL7R, INO80D, INPP5D, INTS3, INTS6, IPCEF1, IPO8, IQGAP2, IRAG2,
IRF2, IRF2BP2, ITCH, ITFG2, ITGA4, ITGA5, ITK, ITPKB, ITSN2, JADE1, JADE2, JMJD1C, KAT2B, KAT6B, KBTBD2, KCNA3, KCNH8, KHNYN, KIF5B, KLF12, KLF13, KLF3, KLHL27, KLHL3, KLHL42,
KLHL6, KMT2C, KRCC1, LANCL1, LAX1, LCK, LCP2, LDLRAD4, LEF1, LEMD2, LEPROTL1, LIMS1, LPIN2, LPXN, LRRC8C, LRRC8D, MAML2, MAN2A1, MAN2A2, MAP2K5, MAP3K1, MAP4K1, MAP4K4, MAPK13, MARCHF6,
MBD5, MBNL1, MBNL3, MCPH1, MCUB, MDFIC, MED13, METTL4, METTL8, MEX3C, MFNG, MFSD6, MID2, MLKL, MLLT6, MMP24, MPPE1, MSI2, MSL1, MSL2, MSL3, MTMR3, MTR, MYO18A, N4BP2L1,
N4BP2L2, NCKAP1L, NCOA2, NCOA7, NEMP2, NFE2L2, NFKB1, NFKBIZ, NIN, NLRC3, NLRP1, NME6, NMI, NNT, NOL4L, NR1D2, NR2C2, NR3C1, NR3C2, NSD1, NSD3, NSMAF, NUFIP2, NUMA1, NUP210,
OGT, OTUD4, OXR1, P2RY10, P2RY8, P4HTM, PACS1, PAN3, PARP14, PARP15, PARP4, PCF11, PCM1, PDE3B, PDE4B, PDE4D, PDE7A, PDLIM2, PGBD2, PGGT1B, PHF14, PHF3, PHF8, PIGB, PIGG,
PIK3CA, PIK3CG, PITPNC1, PLAC8, PLAC9, PLCL2, PLEKHA1, PLEKHA2, PLEKHA3, PLIN2, PMEL, PNISR, PNKD, POLR3D, POU6F1, PPP1R3E, PPP1R9B, PPP2R5A, PPP4R3A, PPP4R3B, PRDM10, PRDM11, PRKACB, PRKCH, PRNP,
PROC, PRR33, PSD4, PSEN1, PSTPIP1, PTGR3, PTPN4, PTPN7, PTPRC, PUM2, PVRIG, QRSL1, RAB11FIP2, RAB29, RAD21, RAP2B, RASAL3, RASGRF2, RASGRP1, RASSF3, RBL2, RBM26, RBM39, RBM5, RCC1L,
RCSD1, RERE, RESF1, REV3L, RFTN1, RFX7, RHOH, RIGI, RIPOR2, RNASE3, RNASEL, RNF103, RNF125, RNF168, RNF169, ROCK1, RORA, RPRD2, RREB1, RSBN1L, RUNX1, S1PR1, SAMD9, SAMSN1, SCAF11,
SCARB2, SCML4, SEC23A, SELL, SELPLG, SENP6, SENP7, SEPSECS, SERF1A, SETD1B, SETD5, SETD7, SFT2D1, SH2D1A, SH3GLB1, SHISAL2A, SIDT1, SIRT5, SKAP1, SLAMF1, SLAMF6, SLC16A7, SLC25A24, SLC35D1, SLC35E2B,
SLC37A1, SLC38A1, SLC39A8, SLC6A6, SLF2, SLFN5, SLTM, SMAD3, SMYD2, SNTB1, SNX14, SORL1, SPATA13, SPATA18, SPOCK2, SPTBN1, SREK1, SRSF8, SSH2, ST3GAL1, ST6GAL1, STAG2, STAMBPL1, STAT5A, STAT5B,
STAT6, STING1, STK10, STK26, STK38, STK4, STRN3, STXBP5, SYNE3, SYNGAP1, TAB2, TARP, TASOR, TBC1D4, TBL1X, TCF7, TCP11L2, TENM1, TESPA1, TET2, TGFBR2, TGFBRAP1, THUMPD2, TIA1, TIAL1,
TIAM1, TIGIT, TIPE2, TLK1, TLK2, TMC8, TMCO4, TMEM131L, TMEM156, TMEM254, TMEM268, TMEM272, TMEM63A, TMEM87B, TMEM94, TMPO, TNFAIP8, TNFRSF10A, TNFRSF25, TNFSF10, TNFSF8, TNIK, TOP2B, TRABD2A, TRAF1,
TRAF3IP3, TRAF5, TRANK1, TRAT1, TRIM22, TRIM27, TRIM44, TRIOBP, TRIP12, TRMO, TRMT11, TRPV2, TSPAN18, TXNDC15, TXNRD2, UBASH3A, UBE2D3, UBE2Q2, UBL3, UBR5, UBTF, UFL1, UGP2, URGCP, USF3,
USP24, USP34, USP47, UTRN, VILL, VOPP1, VPS54, VSIG1, VSIR, WASF2, WDR33, WIPF1, WSB1, XIAP, XRN1, ZBED5, ZBTB1, ZBTB10, ZBTB14, ZBTB33, ZC3H4, ZC3H6, ZC3HAV1, ZC3HC1, ZCCHC3,
ZDHHC2, ZFP64, ZHX2, ZMAT1, ZMIZ1, ZMYND11, ZNF101, ZNF160, ZNF217, ZNF224, ZNF234, ZNF280D, ZNF318, ZNF33B, ZNF395, ZNF484, ZNF514, ZNF518A, ZNF582, ZNF616, ZNF619, ZNF625, ZNF649, ZNF652, ZNF655,
ZNF675, ZNF708, ZNF827, ZNF836, ZNFX1, ZNRF2, ZSCAN29, ZXDA, ZXDB

Study: GSE102187
